# GSE153222 FatDiet 4Wks Mm Islet

Organism: Homo sapiens
Source: Enrichr library Diabetes Perturbations GEO 2022
Set type: genes differentially expressed in disease samples or models against controls
Resource: https://appyters.maayanlab.cloud/#/Gene_Expression_T2D_Signatures

Up-regulated or higher (159):
ACTA1, ACTC1, ADAM30, ADCYAP1, ALPK3, ANKLE1, ANKRD1, APBA2, ASPM, ATP13A5, AURKB, BPI, BPIFC, BUB1, CALCOCO2, CAPN11, CCDC188, CCNA1, CCNB2, CDC25C, CDCA5, CDH26, CENPM, CEP55, CKAP2,
CKAP2L, CKM, CKMT2, CLEC4E, CLSPN, COL2A1, COMP, CORT, CPT1B, CPZ, CRISP2, CRYGN, CSRP3, CTXN3, CYP11A1, CYP1A1, CYP26B1, DDX4, DEPDC1B, DLX2, DLX5, DRD1, DUSP13B, E2F8, EFHB,
ESPL1, ESRRB, GAL, GCNT7, GRP, GTSE1, HOXA1, HOXD3, HS3ST3A1, HTR1D, IGFLR1, IL21, IL23A, IQGAP3, ITGB1BP2, KCND3, KCNJ9, KCTD19, KIFC1, KLHL1, KLHL40, LDHAL6B, LILRA6, LINGO2, MB,
MELK, MIS18BP1, MKI67, MMRN1, MYBPC3, MYH3, MYH6, MYH7, MYL2, MYL3, MYLK3, MYOM2, MYOZ1, NCAPG, NEK2, NKX2-5, NLRP2, NPPA, NPPB, NRAP, NRN1L, NUF2, NXF3, OBSCN, OPN1MW,
PAX2, PBK, PIF1, PLA2G2A, POPDC2, POU3F2, PPP1R36, PROK2, PRSS57, PSORS1C2, RAD51B, RBM46, REG3A, RFX8, RPL3L, RPRM, S100A8, S100A9, SAPCD1, SCN11A, SKA1, SLC22A8, SLFNL1, SMPX, SPAG16,
SPATA20, SPATA4, SPATA45, SPATC1L, SSMEM1, STIL, STMND1, STOML3, SYNDIG1, TCAP, TEKTL1, TEX11, TGM7, TMIGD1, TMPRSS13, TNNI3, TNNT2, TOP2A, TPX2, TRAIP, TRHDE, TRIM50, TRIM54, TRIM63, TRIM72,
TRIP13, UBTFL1, UHRF1, UMODL1, WNT2, XKR5, YBX2, ZMYND10, ZPLD1

Down-regulated or lower (130):
SERPINF2, FAM3B, GIP, HSD17B6, APOA4, MUC2, ALB, SAA4, S100G, SLC7A9, SPP2, UGT1A1, SLC30A10, MMP10, IGSF23, MMP7, SLC22A1, YY2, REG4, CLCA1, SLC51B, LY6K, XCL1, FBP2, SAA1,
MUC6, SLC51A, ALPI, AOC1, MME, CDHR5, AMDHD1, ENTPD8, ZBED6, ASGR1, B4GALNT2, AADAC, TMEM45B, TMPRSS15, FPR1, LYPD8, CYP1A2, FCRL5, LGALS2, AFP, SLC5A1, GABRP, APOA5, ADAMDEC1, SLC6A13,
NAGS, HPD, JCHAIN, CIDEB, HS3ST4, ALDOB, APOC3, APOC2, CD163L1, TM4SF5, GPR55, SCO2, CPS1, PTPRQ, UROC1, MGAM, TM4SF20, GZMA, RBP2, NLRP6, TRIM31, DDI2, CERS3, FABP1, ORM1,
PRSS1, POF1B, OTC, ABCG5, CDH17, AHSG, PRAP1, UGT2A3, LRRC66, TREH, TNN, GAL3ST2, APOB, APOA1, APOC1, FCGBP, MYO1A, SLC5A11, NPC1L1, FGA, AGR2, PZP, CLRN3, NXF2, RALYL,
PLAC8, LCT, FABP2, GZMK, TMEM236, FGG, HP, PGC, MEP1B, VWCE, CIMIP2B, PLG, ATP6V0A4, LTA, FKBP6, GPR3, AOAH, PCK1, GDPD2, HSD17B2, GABRQ, KNG1, GUCA2B, BTNL2, GSTA1,
HRG, ITIH3, TMT1B, ADGRG7, OTOP3

Study: GSE153222
